Gene set: hypoxia GSE27813 mcf7:312
Species: Homo sapiens
Database: Enrichr library MCF7 Perturbations from GEO
Study: GSE27813
Set type: genes differentially expressed in MCF7 cells after a perturbation
Resource: http://www.ncbi.nlm.nih.gov/geo/

Up-regulated or higher (309):
AADACL3 ADAM20P1 ADAMTS1 ADM AGAP2-AS1 AK4 ALDH1L2 ALDOC AMHR2 AMIGO2 ANKRA2 ANKRD37 ANKZF1 APBB3 ARFGAP2 ARK2C ARMC12 ASNS ATP6V1E2 BHLHE40 BHLHE41 BNIP3 BNIP3L BOLA1 BSN
BTG1 C17orf78 C6orf163 CA8 CACNA1S CAPN15 CAVIN3 CC2D2B CCDC183-AS1 CCDC71L CCNG2 CD2 CEACAM3 CELSR3 CFAP45 CHAC1 CHKB-DT CIART CIRBP CITED2 CNPY1 CNRIP1 COL7A1 CRACD CREBL2
CRYBA1 CTAGE11P CTH CUL4B CXCR4 DDIT3 DDIT4 DDTL DHX32 DIPK2A DOCK11 DOCK9-DT DPY19L2P1 DPYSL4 DTL EGLN1 EGLN3 EMC9 ENO2 ENO3 EOLA1 EPOP ERGIC1 ETS1 FABP1
FAM162A FAM174B FAM216A FAM227B FAM53C FEZF2 FGF14-AS2 FGFBP3 FLJ41455 FOS FOXD1 FSD1L GAA GADD45B GAPDH GARIN6 GBE1 GDF10 GPCPD1 GRM2 H1-2 H2AC20 H2AC21 H2AJ H2BC21
H4C15 HARS2 HES4 HILPDA HK2 HMGCL HOXA11-AS HOXA13 HOXA6 HOXB13 HOXB8 HOXD10 HSD11B1L HSD17B8 ICAM1 IDNK IFIT5 IFT70A IFT74 ING4 INSIG1 INSIG2 INTS6-AS1 JARID2 KAZALD1
KCTD15 KDM3A KIFC2 KRCC1 KRT19 LDHA LINC00900 LINC01235 LOC100128573 LOC100630918 LOX LPXN LRP11 MAFB MAP3K8 MAPT-AS1 MEG9 METTL23 MIP MIR10A MIR181B2 MIR182 MIR19B2 MIR25 MIR337
MIR503HG MIR524 MIR548K MIR9-2HG MNX1 MORF4L2-AS1 MST1 MSTO2P MT1A MT1X MTFP1 MYO1G NAMPT NARF NCF1B NDN NDRG1 NIM1K NOL3 NPAP1 NRN1 NUDCD2 NUDT18 ODAD4 OLIG1
OR10A3 OR6C74 OVCH1 OXLD1 P4HA1 P4HA2 PAN2 PAQR4 PAQR8 PCA3 PCED1A PCP4L1 PDCD1 PDK1 PEX11A PFKFB3 PFKFB4 PGAM1 PGAM4 PGK1 PGM1 PGM2 PIDD1 PKIA PKM
PLCXD1 PLEKHG4 PLIN2 PLK1 PLOD2 PNLIPRP2 POFUT4 POU2AF3 PP2D1 PPFIA4 PRDM8 PRIM2 PRRT2 PSORS1C3 PWAR5 RBPJ RCOR2 RECQL4 RGL4 RHBDF1 RIMKLA RLF RMI2 RNA18S5 RND3
RNF122 RNF168 RPL13A RWDD2A SAMTOR SAP30 SAPCD1 SDSL SENP8 SESN2 SFRP2 SGSM3 SIAH2 SLC1A4 SLC25A36 SLC27A3 SLC2A1 SLC2A3 SMCO3 SNAR-I SNHG6 SNORA14A SNORA68 SNORD114-8 SNORD139
SNORD31 SOHLH1 SPACA9 SPATA31A3 SPRY1 SPSB3 SPTSSA SRD5A1 ST3GAL6 STBD1 STC1 STC2 SULF1 SUMF1 SZT2 TCFL5 TCTN1 TFF1 TGM4 TGM7 THBS3 TINF2 TLCD3A TMEM106B TMEM116
TMEM128 TMEM143 TMEM182 TMEM187 TMEM45A TMEM47 TNIP1 TOPBP1 TPSB2 TREML4 TRIM66 TRPC2 TRPM5 UBAP1L UGT2A2 USP28 USP36 VAMP2 VGLL4 VPS37D WDR54 WSB1 XPC ZBED10P ZBED8
ZBTB21 ZCWPW1 ZDBF2 ZFX ZNF248 ZNF395 ZNF408 ZNF521 ZNF747

Down-regulated or lower (290):
DIS3L, SHROOM1, SCARNA18, TSN, PLEKHB2, CHST4, LMOD3, ORAI1, YLPM1, SNORD17, TRPM6, UTP15, PPIA, HEYL, HSPA1A, DENND5B, SLC31A1, TERC, DCAF1, IL12A, GLTP, RNASE7, POLG2, ALPP, SCARNA3,
TMEM106A, CDK14, SNORA79, PCYOX1, NOTCH3, FAM221A, ANKRD52, SNORA80A, WDR82, TIMP4, TADA2B, ADAP2, PTMA, PRPF4, NME6, COL22A1, POLR1G, NABP2, ADGRG4, SHPK, TUBGCP4, RNVU1-7, LMCD1, CYP2J2, F2RL1,
BLZF1, NOL9, TFRC, TMEM171, SLC27A2, OR10H2, MRPS16, SLC49A3, CCDC142, RNU1-3, RRP9, KLHL28, LSG1, NTMT2, SCARNA4, ADAT1, CHST6, XIAP, CTTNBP2NL, CROT, DTWD2, ZNF503, HLA-E, METTL8, MCC,
ABCG2, SLC50A1, TNFSF10, SNORA23, TACC3, RNU4ATAC, RBBP5, ZIC4, PIM3, ZC3H12D, SNORD96B, MMACHC, RSL1D1, BCL6B, DEPP1, ZNF593, ANKRD29, DOT1L, C2CD4A, SMLR1, FXYD6, DEGS1, LSM10, B4GALT5, PPRC1,
SNORA32, PPAN-P2RY11, GSTT4, RFTN1, MPPED2, FAM217B, CHMP6, CCR4, ARSD, SWSAP1, CYP1A1, KCTD20, AP4M1, SCARNA13, ABHD18, CTRL, RHOBTB3, SLC25A19, UBXN2A, SNORD14C, SNORA26, BMS1P1, ASPNAT, MRTO4, MORC2-AS1,
GRWD1, BORCS6, HTATSF1P2, NAA15, LOC494141, ZBTB9, BUD23, SREK1IP1, ITCH-IT1, PNO1, MBOAT2, RAMP2-AS1, PRKCA, SCARNA14, FOXD4L4, GSPT2, PPAN, ICAM3, HSPA2, ZNF573, AIRIM, SNORA15, OPN5, ITPK1-AS1, SCARNA20,
BMPR2, PLIN3, CDK12, RNVU1-18, MIR153-2, MRPL52, FAM50B, CGNL1, KRTAP2-3, HSPA8, BEGAIN, LRATD2, SLC25A12, YARS2, ZFHX4, LSM6, FIGN, SNORA27, GCLM, OR6C2, SLC38A12, SYK, PP14571, KRT6A, SCARNA23,
TMEM41A, MAGT1, TLCD4, DDN, ZNF696, SMCHD1, SLC1A3, ISG20L2, NOP16, CDON, SNORA41, ZNF426, FKBP7, METTL16, RERGL, IRS1, EMCN, SNORA80E, TDRD1, HSPA6, HASPIN, EEPD1, COA7, CYP1B1, HSPA5,
ZNF549, RPL7L1, POLR2L, SCARNA11, MIR887, RNY5, TESC, ALKBH8, ARMC7, SNORD4A, RCL1, ELOVL6, SFXN1, PSMD9, PLP2, STIMATE, SCARNA22, KPNA5, MPZL1, USP49, TDH, ENTPD4, MBTD1, C12orf43, HACD4,
PIK3CB, MCOLN2, CCDC86, SNORA73A, SCARNA16, STRBP, ZNF532, RAB29, CNTNAP2, CLEC5A, SLC35C1, FDXACB1, DNAJB1, NAA40, MIR942, EXOC8, TNFRSF21, TMEM132A, SLC26A4-AS1, SCARNA9, MOGS, TMEM168, SRD5A2, IGFBP1, COA8,
BCAR1, COX19, LRP12, MAP2K2, RNU1-28P, SLC35D4, HNRNPU, CNTFR-AS1, SNORA73B, HDAC11, ADORA2A, GCA, DYNC1LI1, PNPT1, RAD23B, QTRT2, USP14, DTNB, SCARNA8, RRS1, AUTS2, TMEM108, PSKH2, GNG2, CBX1,
SYNE3, USP18, MIR423, NHEJ1, MTRFR, SLC45A4, IL1R2, TENT5B, RRP1B, ALDH1B1, SERPINE1, SLC71A3P, SHISA2, HSPA1B, ATP1B2
